Organism: Homo sapiens
Source: Harmonizome dataset LINCS L1000 CMAP Signatures of Differentially Expressed Genes for Small Molecules
Set type: small molecule perturbation
Association: gene-small molecule associations by differential expression of gene following small molecule perturbation
Measurement: gene expression by L1000 assay

Increased expression (75):
TSC22D3, GFPT1, S100A2, PDIA3, AGR2, BAG3, SCGB1A1, SFTPC, DNAJB2, RAPGEF2, COL1A1, IKZF1, S100P, TUBB2A, MAL, CCN2, CLTC, EIF2AK3, SEC61B, RNF167, SLC7A11, AHR, SNX11, HSPA6, SLC6A14,
CEACAM6, P4HA2, ATF3, FOXC1, MCL1, SELL, ACSL3, RASGRP1, SORL1, HYOU1, CBX1, MARCKS, NIBAN1, MAFB, 1060P11.3, PTGER4, ABHD4, ATP6V0D1, TCN1, TXNIP, SLAMF7, CCNI, NKX3-1, HERPUD1, HSPA1A,
CYLD, SDF2L1, HPGD, KIF5B, AUTS2, TNPO1, FOLR1, STX1A, CP, DNAJB1, NOD2, DDIT4, IGKV1-5, LCN2, TMEM45A, TPD52L1, HSP90B1, SLPI, KDELR3, CD55, ANK3, CDH3, GPM6B, ELL2, HSPB1

Decreased expression (58):
- MYBPC1 (myosin binding protein C1)
- FCGBP (Fc gamma binding protein)
- COX7A1 (cytochrome c oxidase subunit 7A1)
- SLC5A6 (solute carrier family 5 member 6)
- GTF3A (general transcription factor IIIA)
- ITM2A (integral membrane protein 2A)
- MRPS7 (mitochondrial ribosomal protein S7)
- MAGEA3 (MAGE family member A3)
- DEPTOR (DEP domain containing MTOR interacting protein)
- ID2 (inhibitor of DNA binding 2)
- HILPDA (hypoxia inducible lipid droplet associated)
- STC1 (stanniocalcin 1)
- PEBP1 (phosphatidylethanolamine binding protein 1)
- NID2 (nidogen 2)
- GSTM3 (glutathione S-transferase mu 3)
- CEBPD (CCAAT enhancer binding protein delta)
- TIMP1 (TIMP metallopeptidase inhibitor 1)
- CA12 (carbonic anhydrase 12)
- GJA1 (gap junction protein alpha 1)
- MAGEA6 (MAGE family member A6)
- FABP4 (fatty acid binding protein 4)
- NUP85 (nucleoporin 85)
- LSR (lipolysis stimulated lipoprotein receptor)
- HHEX (hematopoietically expressed homeobox)
- S100A8 (S100 calcium binding protein A8)
- MRPL58 (mitochondrial ribosomal protein L58)
- CRIP1 (cysteine rich protein 1)
- BCAP31 (B cell receptor associated protein 31)
- FABP5 (fatty acid binding protein 5)
- SRSF6 (serine and arginine rich splicing factor 6)
- THY1 (Thy-1 cell surface antigen)
- NNMT (nicotinamide N-methyltransferase)
- LHFPL6 (LHFPL tetraspan subfamily member 6)
- KRT7 (keratin 7)
- FHL1 (four and a half LIM domains 1)
- GSTK1 (glutathione S-transferase kappa 1)
- SYNGR2 (synaptogyrin 2)
- SEL1L3 (SEL1L family member 3)
- SERPINA1 (serpin family A member 1)
- PLIN2 (perilipin 2)
- TBC1D16 (TBC1 domain family member 16)
- CILP (cartilage intermediate layer protein)
- KCNJ16 (potassium inwardly rectifying channel subfamily J member 16)
- SIGLEC15 (sialic acid binding Ig like lectin 15)
- PEG3 (paternally expressed 3)
- GOLGA8A (golgin A8 family member A)
- GLI2 (GLI family zinc finger 2)
- NEAT1 (nuclear paraspeckle assembly transcript 1)
- RUNX1T1 (RUNX1 partner transcriptional co-repressor 1)
- C3 (complement C3)
- HTRA1 (HtrA serine peptidase 1)
- PLN (phospholamban)
- GOLGA8B (golgin A8 family member B)
- TPM2 (tropomyosin 2)
- FASN (fatty acid synthase)
- MRPL15 (mitochondrial ribosomal protein L15)
- ADAM12 (ADAM metallopeptidase domain 12)
- TTN (titin)

Gene list: BRD-A19500257_geldanamycin_SNUC4_6.0_h_10.0_um
